Gene list: Secobarbital-20 mg/kg in Water-Rat-Liver-1d
Species: Rattus norvegicus
Database: Enrichr library DrugMatrix
Set type: genes differentially expressed in rat or human cells and tissues after a compound
Resource: https://ntp.niehs.nih.gov/drugmatrix/

Up-regulated or higher (324):
A2m, Aadac, Aadat, Abca8a, Acadm, Acat1, Adhfe1, Auh, Ak2, Akr1c14, Akr7a3, Alad, Alas1, Alb, Aldh3a2, Aldh6a1, Amacr, Amfr, Anapc2, Ang, Ankrd46, Anpep, Aopep, Aox1, Apcs,
Apoa1, Arf4, Arpc1a, As3mt, Asxl1, Atg12, Atp1a3, Atp5f1a, Atp5f1c, Atp5mc1, Atp5mc3, Atp5po, Baat, Banf1, Bckdhb, Bola1, Bri3, Btf3l4, C2, C3, C4bpb, Calm2, Cbr4, Ccs, Cct2,
Cdc50a, Cdh1, Ceacam9, Cept1, Churc1, Ciao2a, Clta, Cmbl, Cnn3, Commd6, Cops9, Cox14, Cox7b, Cp, Cpb2, Crb3, Cstb, Ctsh, Cxcl1, Cxcl12, Cyp1a1, Cyp1a2, Cyp2e1, Cyp3a18, Cyp3a23-3a1,
Cyp4f6, Cyp51, Dapk1, Decr1, Dusp2, Ece1, Eci3, Eef1b2, Ehhadh, Eif2s2, Eif3g, Eif3h, Emc3, Enpp3, Ephx1, Erap1, Erlin1, Etfb, Faap24, Fabp1, Fads2, Fam120a, Fetub, Fkbp11, Fmc1,
Fmo1, Fmo5, Folr1, Ftcd, Furin, Galnt11, Gcgr, Gch1, Gclm, Gdf15, Glod4, Glod5, Glrx3, Glul, Glyatl2, Grhpr, Grpel1, Gsta3, Gtf2h5, Gusb, Habp4, Hadhb, Hdip1, Hexa, Hibch,
Higd2a, Hmga2, Hmgb1, Hnrnpk, Hnrnpm, Hprt1, Hrg, Hsd17b10, Hsd17b2, Hspe1, Hypk, Ibsp, Id2, Idi1, Ilk, Inhbe, Inpp5b, Iqcb1, Itih3, Itih4, Jade1, Kcna2, Pnp, Klkb1, Kmo,
Lage3, Lipc, LOC366772, Ltap1, Luc7l2, Lypla1, Lyplal1, Man1a1, Mapk10, Mdh2, Med21, Mgat3, Mgmt, Mgst1, Mif, Mrpl16, Mrpl30, Mrpl41, Mrpl43, Mrpl53, Mrps14, Mrps23, Mrps28, Mrps30, Mrps35,
Mrps5, Msrb1, Mtx2, Muc17, Naxd, Ndufa3, Ndufa5, Ndufb7, Ndufs2, Ndufs6, Ndufv2, Nfe2l2, Nlgn2, Nop10, Nptxr, Nqo1, Nrep, Nupr1, Oas1k, Os9, Pah, Papss1, Park7, Pbld1, Pcbp1,
Pdcd6, Pdcd6ip, Pecr, Pgcka1, Phpt1, Pklr, Pld2, Pc, Pola2, Polr2f, Popdc2, Ppp1ca, Ppp4r3a, Prkd3, Proc, Prodh2, Prph, Psma2, Psmb10, Psmb3, Psmb4, Psmb9, Psmd2, Psmd3, Psme1,
Pts, Pxmp2, Pyroxd2, Rab5if, Ran, Rbbp7, Rbm8a, Rbp1, Reep6, RGD1561181, RGD1564906, RGD1565157, Rida, Rmnd5a, Rnase4, Rnaset2, Rnf128, Rnf130, Rnls, Rpl10, Rpl13a, Rpl23, Rpl29, Rpl32, Rpl35a,
Rpl39, Rps10, Rps11, Rps15, Rps17, Rps19, Rps20, Rps3a, Rps5, Rps6, Rps7-ps20, Rpsa, Sap18, Sars1, Scn4a, Scp2, Sdf2l1, Sdhd, Selenoh, Serpina10, Serpina3c, Serpina7, Slc19a2, Slc22a18, Slc2a9,
Slco2b1, Smad5, Smpd1, Smpdl3a, Snrpb, Snrpel1, Snw1, Snx2, Sorbs1, Spp2, Srd5a1, Stmn1, Stmp1, Sub1, Sult2a1, Tacr1, Tbca, Tgoln2, Timm10, Timm8a1, Tln2, Tm9sf2, Tmed10, Tmem11, Tmem135,
Tmem14c, Tmem150a, Tmem208, Tnfrsf9, Tnfsf12, Trap1, Trnt1, Trpm7, Txn1, Ufsp2, Ugp2, UGT1A6, Upb1, Uqcrh, Urah, Vegfa, Vkorc1, Vps51, Washc3, Wdr11, Xylt1, Zeb1, Zfand6, Zfyve21

Down-regulated or lower (276):
Abcb11, Abcc6, Abhd14b, Abhd8, Abi1, Acaa1b, Acaa2, Acly, Acox1, Acox2, Acp2, Acsl1, Acsl3, Acsl4, Acy1, Adh1c, Adipor2, Adora3, Adtrp, Agt, Ahcy, Ak3, Akr1a1, Akr1d1, Ammecr1l,
Ankrd13c, Anp32a, Ap2m1, Apoa2, Apoa5, Apoc1, Apoe, Araf, Arap1, Asgr1, Asic3, Aspg, Tat, Atp5mc2, Atp5pb, Atp6ap2, Avpr1a, Azgp1, Bkgd, Bmal1, Bmp1, Bsg, C13h1orf115, C17h6orf62-ps1, C1qb,
C4bpa, C9, Ca3, Cand1, Canx, Ccdc47, Ccl6, Cd302, Cdc42, Cdh17, Cdo1, Cebpa, Cfi, Chka, Cisd3, Clpx, Coa5, Comt, Creg1, Csad, Csrp1, Cth, Ctsc, Cuta, Cxxc5,
Cyb5a, Cycs, Cyp2c11, Cyp2c22, Cyp2c6, Cyp2f4, Dcxr, Ddc, Ddx1, Depp1, Dgat2, Dhtkd1, Dio1, Dnajc3, Dpys, Dyrk2, Echdc2, Egfr, Eif4g2, Emc10, Enpep, Enpp1, Ephx2, Esd, Etf1,
Ethe1, Fads1, Fah, Fam98a, Fasn, Fbp1, Fcgrt, Fmo3, Fth1, G0s2, G6pc1, Gamt, Gc, Gck, Gckr, Gda, Gdi2, Ghdc, Gjb1, Gnmt, Gsta2, Gstm1, Gstt3, Hao2, Hp,
Hsd17b6, HSD3B, Hspa5, Hspa8, Hspb8, Insig2, Isca2, Ivns1abp, Katnbl1, Kctd6, Khk, Kynu, Lamp1, Lamp2, Lcat, Ldha, Ldhal1, Litaf, LOC302085, Lypla2, Macrod1, Map2k5, Marchf6, Mrfap1, Mst1,
Mtarc1, Napa, Ndufb5, Nedd8, Nek7, Nfatc4, Ninj1, Nipsnap1, Nit1, Nit2, Nnt, Nrbp2, Nudt4, Orm1, Osbpl9, Otc, P4hb, Pabir1, Pck1, Pdia3, Pdia4, Pemt, Pgam1, Pgap6, Pgk1,
Pgls, Pgrmc1, Phlda3, Pigr, Pitpnb, Pkdcc, Plbd2, Plg, Plpp3, Pmvk, Pnrc1, Polg2, Pon1, Ppa1, Ppp1cc, Ppp1r3c, Ppp2r1b, Prdx1, Prodh1, Psma1, Psmb7, Psmc1, Psmd11, Psme4, Psmg1,
Pttg1ip, Rack1, Rarres2, Rbis, Rbpms2, Retsat, Rnf10, Rpl18, Rps8, Sar1b, Scarb1, Sccpdh, Sec11a, Sec22b, Selenop, Serp1, Serpina11, Serpina3m, Serpina3n, Serpind1, Serpini2, Sert1, Shfl, Shmt2, Sigmar1,
Slc10a1, Slc16a1, Slc22a1, Slc25a10, Slc25a3, Slc27a2, Slc37a4, Slc38a3, Slc6a13, Slco1a1, Smim14, Sod2, Sparc, Srrm2, Srsf5, Stac3, Stard10, Stt3b, Sult1a1, SULT1C1, Sult1e1, Sumo3, Swi5, Tcp1, Tfrc,
Tle5, Tm4sf4, Tmbim6, Tmed2, Tmem205, Tmem50a, Tmem97, Tmpo, Tob2, Tprg1l, Tpt1, Tram1, Trappc6a, Tsc22d1, Tsku, Tst, Ttn, Tubb4b, Ube2b, Ugt2b15, Use1, Vamp4, Vtn, Wbp1l, Xpo7,
Znrf1
